Organism: Homo sapiens
Source: Enrichr library RummaGEO DrugPerturbations 2025
Set type: genes differentially expressed after treatment with a drug or compound
Resource: https://rummageo.com/

Up-regulated or higher (1224):
MTA2, CFLAR, ALPK3, ZNF860, RGS12, SLC25A16, HABP2, SDC4, GAS7, FERMT1, ITPKB, CEP43, ABL2, GDNF, TRANK1, ERAP2, PPY, BRD1, SYT2, PODXL, CRISPLD2, ZNF337, SSPN, BUB1B-PAK6, DNAJB2,
SYNJ2, SPECC1, ARHGAP9, GPR155, HIP1R, HNRNPC, PMAIP1, ETV7, LYRM9, SVIL, SIRPB2, HERC5, PPP1R14C, CCR7, LRRC10B, SIPA1L2, PRXL2A, GLTP, NXPH4, STOM, KLF2, SOAT2, TNFRSF9, SNRK, NADSYN1,
SLC35D1, ITPRIPL2, DERA, CHIC2, POU3F2, YPEL3, NEURL2, JUN, CASP10, BACE1, INSYN2A, HPN, ITPKC, FAM185A, IL32, DUSP22, PLXNB3, RIBC2, CYP4F2, PLA2G4D, ISYNA1, NOCT, SMIM38, ZNF672, RAP2B,
EHMT1, DOK7, CTPS1, HCN3, TCAF2, MCC, SPTB, ANKUB1, DNASE1, SMYD4, ASTN2, CEL, MICAL2, ITGAM, DUSP16, DLG5, PNPO, FBLIM1, PLEKHB1, SMTN, FOS, AK1, IRF9, HES2, TGFA,
URB1, MCOLN3, SEC14L5, TRIM39, DTL, CNN1, ZSCAN21, CEMIP2, SGIP1, EMX1, GRM8, HHAT, HSPB8, PLPP4, FXYD3, ADRB2, APAF1, CXCL11, ZNF440, AP4E1, DNMT3A, HDIP1, TMEM63B, MINK1, OS9,
C14orf93, PLEK2, NIPAL1, STX12, GPR137C, USP18, BCL10, IFNL1, LDB2, APOL2, HECW2, COL9A2, TMC7, CASP7, TEP1, PRRX2, DNAJC18, P2RX4, CEMIP, HELLS, FASN, MOSMO, KIAA1217, CPT2, IQCJ-SCHIP1,
THBS2, FAXDC2, POU4F3, RRM1, TP53I11, VAV2, LIF, ZDHHC16, CDKN2B, ABHD15, CCDC51, SHROOM3, SERPINB5, PLEKHG1, EMILIN3, OAS1, BDKRB2, APLF, MDK, RNF19B, RCAN1, RASSF4, CCNG1, PTPRB, RASAL1,
TTC12, SLC26A7, SORBS1, HCAR3, FAM13C, MRPL39, PER2, APOL6, SSTR5, EHF, P3H2, PTPRE, COL2A1, F2RL2, DMBT1, E2F8, COL4A5, MAFF, IFIT2, BTG1, PTCHD4, TSKU, CENPP, VCAN, DNAAF3,
TTC39B, IRF1, BORCS7, RALGAPB, LIPI, HSD17B7, YBX3, TCF7, TEAD3, LIMK2, TNFRSF11A, CFAP251, ALDH7A1, EID2B, CST4, PROCR, DSPP, MMP28, P2RX7, ADGRG2, ZNF564, ZNF195, ZNF442, EDARADD, NGFR,
ANKRD65, LY6D, SLC28A3, NCR3LG1, PTGS2, LNPEP, DDIT3, STX16, SLC35G2, PPP1R3C, PDE6C, EPB41L4B, ZNF761, NUMA1, ACER2, GABRQ, SPMIP8, SCNN1G, NKX3-1, BCL7A, HBEGF, RHEBL1, CDH24, TNIP1, ELAPOR1,
SMIM3, TNFAIP8, PRDM15, STARD9, LPIN1, CHMP1B, IGDCC4, TRIM35, DEF6, ARL8A, RIIAD1, NECTIN4, PRKX, SPDYE18, FOSB, PCYOX1L, RNFT1, POPDC1, EGR1, TUBA4B, SUSD2, ZNF600, SLC37A2, CEP164, USP2,
KDSR, IP6K2, KCNC4, NOTCH1, RAD52, KDM6B, PDE4A, ASCC3, BFSP1, THSD1, SFMBT2, ARFGAP3, MYO6, BHLHE40, PAQR7, ZNFX1, ALOX12B, STOX2, GSDME, CEP76, HRNR, NATD1, MANBA, DUSP14, PLEKHA7,
AKR1D1, MYBL2, DNAI3, ACTBL2, SLC48A1, OAS2, PCNA, APOBEC3D, GLIPR2, SMG6, SLC16A12, RNASE7, WWP1, CD83, GJD3, TRAF3IP2, CGRRF1, SH2D2A, HLA-DOA, ASRGL1, ZNF540, MRAS, KLLN, ZNF343, PRR14,
APOBEC3F, EPN3, ITGA11, IRGQ, TNFRSF10A, NKX1-2, CREM, SECISBP2, ADGRF5, EZH1, SLC29A3, LENG1, UBASH3B, PANX1, SNAI2, CRYBG2, VWCE, EXO5, MYMX, CCDC3, AANAT, PTPN3, EGFLAM, NFKB1, VSIG1,
TNFRSF10B, LYPD6, TJAP1, PARD6G, SPTBN5, NLRX1, BTBD19, CCNE1, PLSCR1, TRIM22, GXYLT1, PDLIM3, SEC14L2, SUGCT, PLTP, CPVL, FGFR2, BICDL1, MXD1, INKA1, LRATD2, TNFAIP1, RAB7B, TRIM8, ETS2,
INPP1, IL17RB, FBXW7, NHERF1, DUSP12, UNC13B, ZFP92, SYNM, CRHR1, CAV2, KLHDC7A, ZNF383, DENND2C, MCL1, USP48, CTSV, OSBP2, APOBEC3C, ZNF697, SRCIN1, TNFAIP3, SLC30A1, SELPLG, TP53INP1, STRADA,
RSAD2, IL1B, KITLG, NR4A3, PLXNA4, TRAF1, CHST1, C3orf52, SLC6A7, MFSD6L, BLMH, SERPINA1, ELFN1, CEACAM1, OTUD1, DDB2, PLD5, SCHIP1, SURF6, MORC4, PITPNC1, SMIM23, INSC, XDH, ARHGAP10,
ARL14, DUSP10, BBS4, COQ8A, IL1A, RAET1L, PGAP1, SLAMF7, RNF144B, RASSF3, SMAD7, STAT2, APOBEC3G, BLCAP, CES4A, EFNB1, ZNF441, FETUB, GIT1, CCDC90B, SYN2, ABHD4, TPPP, NHLH2, AIFM2,
NABP1, EXOC3L2, DAPK1, IZUMO1R, KBTBD8, BLNK, CA12, CASP6, BLOC1S2, KRT71, NTN1, ABCA13, PDE4C, HRAS, KLF4, PLB1, ZNF239, PDLIM1, PPM1A, SESN1, C5AR1, MTO1, BBS1, DSG3, DRAM1,
SORL1, ANGPT4, INPP5D, CCDC69, SULF2, CLTRN, BIRC3, SLC25A45, RPS6KA5, MERTK, GASK1B, LCE1B, BMP7, METTL27, EFNA1, CNTNAP3B, TP53I3, PHLDB3, IQANK1, HDAC9, PLGLB1, TRIM36, ACTN2, ZNF385A, IFI30,
PLCL2, SESN2, LCE1C, ARG2, SLC2A9, KRT17, CD82, ATG16L2, COL4A4, HECA, CASZ1, PHF21B, SMIM10L2B, JCAD, PRKCD, PPP1R16B, NT5C1B-RDH14, CPXM1, TSPAN14, PROSER2, SLC35E4, CYFIP2, FBXO32, EGR2, ZNF816,
SAMHD1, MSX2, PAPLN, WIPF1, TIMP3, SLC38A1, MX1, PRDM1, FDXR, CGAS, DTNB, IGSF9B, ANKRD33B, LHX3, ESPN, FRZB, TSC22D3, BTG3, EBI3, RIOK3, CATIP, UNC13A, EIF2AK4, SAMD4A, MYO1E,
PHYH, EDEM1, SLC20A1, HERC6, GALNT5, FRMD8, HMCN2, TMEM68, RSPH3, CRLF1, SCD5, TIGAR, SLC7A8, GPIHBP1, AQP3, SNCB, GALNT11, ZNF658, MGAM, HPCAL4, GALNT18, SNCG, ESYT2, RPS27L, RABGGTA,
SLC22A15, APOL1, NRP2, SLC37A1, IL7R, MOV10L1, TRIM26, KCNG3, SUSD6, ADCYAP1R1, ECM1, PLK3, CCRL2, TRIAP1, PRKAB2, MARCHF8, PLCXD2, ISG20, POU3F1, CDPF1, ESM1, MFHAS1, P4HA2, RHBDL2, ANKRA2,
GPR78, ARRB1, SLC8A3, RBM38, ST6GALNAC2, STPG1, STX6, RTL9, RNF114, GJA3, CRABP2, ENC1, OTULINL, IL1RAP, FAM90A12, ROPN1L, RHBDF2, MON2, NEUROG3, CRB2, TGFBR1, TXNDC16, ZFP36L2, RFK, RIPK4,
CD177, MRE11, CTSH, ZNF37A, HAS3, PTAFR, EPPK1, NFIL3, APOBEC3H, AMIGO2, CXCL8, IFIH1, SLC6A2, ARC, LMNTD1, STRIP2, RIC3, FGF18, ZDHHC22, SIRPA, TMIE, DGKA, BCL2L11, KRT15, SLC35E3,
SERTAD2, RASL11A, E2F7, COL17A1, BBC3, CD163L1, TP73, IGFN1, DDX50, NDRG1, PPP1R15A, SLC5A3, SLC6A3, PABIR3, ATF3, KLHL24, ASCC2, GPR143, ANXA4, JAG1, PERP, CAVIN2, CALCOCO1, SLC2A12, PLEKHA6,
GARRE1, CNNM4, WNT11, IRF6, RASSF10, ATPAF2, SLC25A38, KLRG2, TGFBRAP1, EPAS1, LRRC57, ABCG4, ATOSA, FBF1, NEBL, CSF2RB, DPYSL4, NPPC, SMPD3, PRICKLE2, GALNT12, MAMDC2, SHE, CYGB, ABCA12,
TRIM55, CCDC70, SPATA7, SCNN1A, DDX60, RPS6KA1, DYRK3, TJP2, SHANK2, STAMBP, ULBP1, AMER1, UBE3B, ZNF563, CHAF1B, FITM2, SLC60A2, LOC102724428, ETNK1, LUZP1, KLF11, EPS8L2, VEGFA, BTBD10, PI16,
VCF1, NOPCHAP1, OAS3, DOP1A, DNMT3B, CRYAB, GCNT2, CDH10, SLC9A1, SOX7, NDE1, CACNA2D2, MACROH2A2, CRPPA, PPP4R3C, PRICKLE3, AEN, TANC1, ZNF488, ZWINT, GADD45A, PRODH, PNKD, IFI44L, TBX3,
TRIOBP, ZNF550, ZNF765, ABTB2, ZFP90, KLHL30, FRMPD2, SLC34A1, MTNAP1, F11R, NTPCR, TUBB8, KLHL12, CCDC136, ARFGEF2, RAP1GAP2, NFKBIZ, SIAE, SLC4A11, OSBPL2, TENM4, IDO1, SERPINB7, CCNB1IP1, BCL6,
WNT9A, RBL2, PPP2R2C, ELAPOR2, GNA14, MAPKBP1, CEP72, HIC1, IFFO2, NUAK2, TYMS, ANKRD1, MYH16, AMIGO1, METTL8, CD36, CPEB4, KAT2B, CAPZA3, CDK18, WNT4, AMOTL1, STEAP2, ORAI3, UBE2H,
CHRM4, GOLGA7B, IRF5, SLC7A6, TSPAN1, SLC16A10, TIMELESS, RRM2B, CFAP74, ACHE, TMEM52, PLIN4, PAG1, RDH13, CCDC13, ARIH2, CLCA2, CDC42BPG, POMZP3, RINL, SYTL1, ZNF256, SHC4, PSD2, NINJ1,
SLC31A2, KCTD11, STAT1, TES, NUDT11, NDRG4, MAFB, PLAT, DHRS3, GABBR2, MYLK, TCP11L1, NFKBIA, CALHM1, TBX4, COL15A1, DISP3, PANK1, CIMIP2C, TM7SF3, RAB29, UNC45B, KRT33A, NRIP3, LAMA4,
SMAD3, TMEM107, SRGAP2, XAF1, TRIM3, KIAA0753, YPEL5, TP53TG3F, GPR87, PHKA1, ANKRD13B, PLEKHA8, CPNE5, ROM1, KLHDC1, APTX, ZNF114, PLEKHM3, ADPRHL1, TMEM253, UBR1, GPD1L, IP6K3, ASPN, RETSAT,
CXCL1, ACAD11, ADAM23, MRPL49, SERINC2, CDIP1, BECN1, GGT6, DNMT1, KCTD12, OLFM2, C22orf23, BCL9L, FBH1, ABTB3, LAMC3, MAPK15, PIK3R6, STON2, KIF24, RALGDS, DLK2, MX2, PLLP, LIN9,
ERAP1, PIK3R3, SCN3B, ZMAT3, FOXO1, MICALL1, TMCC2, ADAMTS7, ENDOD1, NEURL3, NOL4L, DGKH, CAV1, TNFSF15, ISCU, HEG1, LCE1F, SQSTM1, FBXO22, DQX1, EI24, TRIM23, CLSTN1, FSTL4, TREM2,
ZNF850, WDFY4, MIS12, STING1, STAT3, C3, FOXN3, GRIN2C, LPIN3, PRSS56, PRRG4, CLCN4, XG, ZNF623, ARVCF, IL6R, IL10RB, GAS2L2, RASGRF1, TBC1D8, GSE1, PLA2G4C, LZTS1, PML, ARMCX3,
MIMS2, ZNF423, LYNX1, IRAK2, HID1, EPSTI1, S1PR3, NUPR1, ZNF79, MTMR1, TNNT3, IGF1R, TRPM6, NLRP1, HACE1, RBM43, PANK2, CXCL10, CASD1, ALS2CL, BAIAP2L1, MCAM, MLH1, RMDN1, DEPP1,
DHRS1, LDLRAP1, SERINC5, SOWAHC, ANKFN1, CLDN1, KIR2DS2, MN1, CADM1, CXorf58, RGMA, PMEPA1, CYSTM1, ZXDC, CDC6, PDCD1LG2, DHX33, NEMP2, SLC47A1, PLEKHA1, NTN4, IGF2, SEPTIN4, ZBTB5, SMIM44,
ENTREP1, VWA7, SMOC1, GREB1, AREG, KRABD3, FUCA1, PLEK, FAM167A, KANK3, RNF144A, SPMIP9, DSC3, KLHL6, LPCAT3, RHOV, FOXS1, RETREG1, STAG3, ARHGAP42, ZNF561, TENT5C, OR7C2, RTL5, OASL,
LRRC75B, REXO2, MPZL2, ANXA8L1, INKA2, ZNF28, SOCS4, RAB3GAP1, NRCAM, CRACDL, CEP85L, GPCPD1, GAD1, IKBIP, SEPTIN5, ARHGAP22, IKBKB, SDHA, BTG2, ZNF347, DUSP5, ZSCAN25, ELL3, SPINK13, GDF15,
TMEM40, LGR6, GABARAPL1, OSBPL3, CMBL, STARD5, PPP3CA, RHOB, KIAA0040, COBL, GK, PTPRU, PSTPIP2, POGLUT1, ZFYVE1, PPL, POU2F2, AIM2, NCOA4, SRPX, IRX1, IFIT3, NFKBIE, SCPEP1, WHRN,
PHLDA3, APOBEC3B, ARHGAP27, SEPTIN8, MDM2, POLH, MGME1, NSG1, N4BP2L1, SEC22A, DHX32, FECH, CMPK2, PADI3, PEAR1, RIPK1, CST1, DUSP13A, PCDHGC5, FOLR3, NEDD9, FRMD5, CYLD, GCH1, GNAI1,
SHFL, ZNF654, APOL3, EPHX1, PPM1J, STRA6, GRHL3, DIDO1, ABCB6, PXDN, TMEM64, PARP12, SRGAP2B, SMPDL3B, CFHR3, CES2, TINCR, ICAM1, CXCR2, GLS2, LRRC73, PCNX2, SMG9, AGBL5, HSPA4L,
CSF1, LAPTM5, MAST4, SIDT2, PPM1D, TRAF4, MOB3A, ERN1, RAB33B, ERI2, RDH10, ZC3H12C, JUP, CXCL16, SPRY1, LIN7A, RIN2, RP1L1, SEMA3B, PRKCH, ARHGEF4, FZD5, CNTNAP3, CCDC63, AKR1B10,
AP3B2, ALOXE3, CSNK1G1, LCE1E, PLXNA2, MARCOL, COL27A1, TLR3, SCN4B, COL7A1, MUSK, TRPV3, RIPOR2, SLC5A5, PRKAB1, RNF152, KSR1, RNASEH2A, APLP1, IFNB1, PADI6, IER3, ADGRF4, TMOD1, MLC1,
ZFPM1, LMOD2, ITGB3, IGFL2, VAMP8, PHYHIP, EGR3, CHRNA3, CMTM2, GRIP2, FOXD3, PRKCZ, IL4R, NIPAL4, BLACAT1, XPC, PIDD1, PARP14, RCBTB1, KCNA7, OGN, CD300H, HAP1, CIBAR2, LIPG,
TBCEL, SLC52A1, CENPU, CPA4, ADAM18, ACTA2, CASP1, IFIT1, PCNT, IL7, C7orf57, PTK2B, UCN2, ZG16B, NAP1L4, SLC1A3, KCNB1, MYORG, ANKMY1, ABCA5, ZNF699, AFAP1L2, OTOF, GPR3

Down-regulated or lower (1351):
AARSD1, ABCC4, ABHD1, ABI2, ABRAXAS1, ACADSB, ACTC1, ACTG2, ACTR3B, ADAMTS16, ADAMTSL1, ADAMTSL3, ADAT2, ADH5, ADM5, ADRA1B, ADTRP, AEBP1, AHSA1, AIFM1, AIMP2, AJAP1, AK2, AK5, AKAP3,
AKIRIN2, AKT3, ALCAM, ALDH18A1, ALG3, ALPK1, ALPK2, AMMECR1, ANAPC15, ANGPTL6, ANK2, ANKMY2, ANKRD27, ANKRD28, ANKRD34A, ANKRD50, ANKRD52, ANO10, ANO6, ANP32A, ANP32E, ANPEP, ANTXRL, ANXA1, ANXA2,
ANXA3, ANXA5, ANXA6, ANXA7, AP2A2, AP3D1, APBB2, APCDD1L, APEX1, APOH, APOLD1, ARFGEF3, ARHGAP11A, ARHGAP17, ARHGAP18, ARHGAP19, ARHGAP24, ARHGDIB, ARHGEF39, ARL14EPL, ARL6IP1, ARL6IP5, ARMC9, ARMCX1, ARPC1A,
ARSJ, ASAH1, ASB11, ASB9, ASNS, ASPH, ASPM, ASTE1, ATF4, ATF6, ATG16L1, ATIC, ATL2, ATOH8, ATP11A, ATP1B1, ATP2B1, ATP2B4, ATP2C1, ATP5F1C, ATP5MC2, ATP5PB, ATP6V1G2, ATP8B1, ATP8B3,
ATXN1, AURKA, B4GALT4, B4GALT5, BABAM2, BAG2, BANF1, BASP1, BCAR3, BCAS3, BCAT1, BCHE, BCL2, BDNF, BEND3, BHLHE22, BIRC5, BMP4, BMP5, BMPER, BNC2, BORA, BPGM, BPHL, BRD8,
BTBD3, BTK, BTN3A2, BUB1, BUB1B, BZW2, C11orf71, C11orf91, C11orf98, C14orf119, C15orf61, C17orf67, C1GALT1C1, C1orf174, C1orf21, C1QBP, C2CD5, C2orf78, C8orf88, CA14, CABLES1, CACNG4, CALM2, CALM3, CAMK1D,
CAMK2D, CAMKK1, CAP1, CAPRIN1, CAPSL, CAPZB, CARM1, CARMIL2, CBLN3, CBR1, CBX3, CCBE1, CCDC107, CCDC127, CCDC169, CCDC6, CCDC71L, CCDC80, CCDC85A, CCDC87, CCDC88C, CCN5, CCNA2, CCNB1, CCNB2,
CCNB3, CCNH, CCNJL, CCT2, CCT4, CCT5, CCT6A, CD34, CDC123, CDC20, CDC25B, CDC25C, CDC26, CDC27, CDC42SE2, CDCA2, CDCA3, CDCA8, CDH13, CDH18, CDH2, CDH4, CDHR2, CDK12, CDK14,
CDK15, CDK7, CDKN1B, CDKN2A, CDKN2C, CDV3, CDYL2, CELF4, CENPA, CENPE, CENPF, CEP170, CERT1, CFAP263, CFAP298, CFAP47, CFB, CFH, CGNL1, CHD3, CHD4, CHD7, CHN1, CHORDC1, CIART,
CINP, CISD3, CKAP4, CKS2, CLCN3, CLCN6, CLDN11, CLDN12, CLMP, CLPP, CLTC, CLYBL, CMKLR2, CMSS1, CNDP2, CNKSR3, CNNM1, CNPY2, CNRIP1, COA4, COA7, COASY, COG2, COG5, COL11A1,
COL12A1, COL1A1, COL5A2, COL6A3, COL8A1, COLGALT2, COPB1, COTL1, CPA4, CPED1, CREB3L1, CRHBP, CRIM1, CRIPTO, CRLS1, CRTC3, CRYBG1, CRYZ, CS, CSNK2A2, CTPS2, CTSC, CTXN2, CUL4A, CUL4B,
CUTC, CYP27C1, CYP51A1, DAB2, DAD1, DAG1, DARS2, DAW1, DAXX, DAZAP1, DBF4, DBN1, DCAF13, DCAF4, DCAF7, DCLK2, DCUN1D5, DDHD1, DDHD2, DDR2, DDX10, DDX18, DDX47, DENND11, DENND2A,
DENND5B, DEPDC1, DEPDC1B, DFFB, DHRSX, DHX15, DHX16, DHX29, DHX57, DIO2, DIP2B, DIRAS1, DIS3L, DISC1, DKC1, DLAT, DLGAP5, DMAC1, DNAAF2, DNAJC10, DNER, DNPEP, DOCK1, DOCK10, DOCK2,
DOCK4, DOCK5, DOP1B, DPH5, DPYD, DPYSL2, DPYSL3, DRC9, DRGX, DSEL, DTNA, DUX4, DYNC2H1, DYNLL1, DYRK2, DYSF, EBNA1BP2, EBPL, ECI2, ECPAS, ECT2, EDF1, EDIL3, EEF1AKMT2, EEF2K,
EFEMP1, EFHD2, EFNA2, EFNA5, EFNB3, EGF, EHD2, EHMT2, EIF3B, EIF3E, EIF4A1, EIF4E, EIF4E2, EIF4EBP1, EIF4G1, ELOVL6, EMP1, ENOX1, EPB41L5, EPHB1, EPRS1, ERBB3, ERBIN, ERCC2, ERCC6L,
ERI1, ERMARD, ESD, ETF1, ETV1, EVI2A, EVI2B, EWSR1, EXOC4, EXOSC7, EXT1, F2RL1, FAABTP, FAF1, FAM117A, FAM133A, FAM13A, FAM163A, FAM167B, FAM171A1, FAM209B, FAM234B, FAM50B, FAM86B1, FANCF,
FARS2, FASTKD2, FASTKD3, FAT3, FAT4, FBXL14, FBXL17, FBXL22, FBXO36, FCGR1A, FCN3, FCRLB, FDXACB1, FERMT2, FEZ2, FGF14, FGF5, FGFBP1, FGFRL1, FGGY, FHDC1, FHIP1A, FIGN, FKBP11, FKBP4,
FKBP7, FLOT1, FLVCR2, FMN2, FMNL2, FMNL3, FNBP1, FOXF2, FOXG1, FOXM1, FPGT, FRAS1, FRMD4A, FRMPD4, FSTL1, FTO, FUCA2, FUT8, FXN, FYN, FZD2, G0S2, G2E3, GABRA3, GALNT14,
GALNT15, GARS1, GART, GAS2L3, GATAD2A, GBP2, GCNA, GEMIN5, GFM2, GFRA1, GLI2, GLIS1, GLIS3, GLRX, GLRX5, GLS2, GLYAT, GNAL, GNB1, GNG11, GNG3, GNL3, GNPNAT1, GOLGA2, GOPC,
GPAM, GPAT3, GPC6, GPHN, GPNMB, GPRC5B, GPSM2, GPX8, GRB10, GREM1, GRIN2A, GRIN3A, GRPR, GSG1, GSTA4, GTF2F1, GTF2H2C, GTF2H2C_2, GTF2H5, GTSE1, GULP1, GVQW3, GXYLT2, GYS1, H2AC11,
H2AC14, H2AC6, H2BC12, H2BC4, H2BC5, H3-7, H3C7, HDGF, HDGFL2, HEATR1, HEATR3, HECTD1, HEMK2, HERPUD1, HESX1, HEXIM1, HIBADH, HIRA, HJURP, HKDC1, HMGA1, HMGA2, HMGCR, HMGCS1, HMMR,
HNRNPC, HNRNPH2, HOOK2, HOXA13, HOXB2, HOXB5, HOXB6, HOXC4, HOXC6, HOXC8, HOXD9, HPDL, HRC, HS3ST3A1, HS3ST3B1, HSD17B11, HSP90AB1, HSP90B1, HSPA14, HSPA1A, HSPA1L, HSPA2, HSPA5, HSPA8, HSPB1,
HSPB6, HSPD1, HSPE1, HTRA1, HYLS1, IARS1, IDH1, IFITM2, IFNA1, IFT70B, IGFBP5, IL17RD, IL1RAPL2, IL31RA, IL34, ILF2, IMP4, INCA1, INCENP, INPP4B, INSYN2B, INTS10, IPO4, IPO8, IQCK,
IQSEC1, ISCA2, ITGA10, ITGA4, ITGBL1, ITSN1, JADE1, JDP2, JMJD6, KALRN, KANK1, KANTR, KAT14, KBTBD3, KCMF1, KCNH1, KCNJ6, KCNK15, KCNK2, KCNMA1, KCNN1, KCNQ5, KCNV2, KCTD15, KCTD20,
KDELR1, KDELR3, KDM3A, KDM4D, KDM5B, KDM5D, KHDRBS1, KIAA1549L, KIF11, KIF13A, KIF14, KIF18A, KIF20A, KIF23, KIF2C, KIF4A, KIFC1, KIRREL3, KLF12, KLF17, KLF7, KLHL9, KNSTRN, KPNA2, KPNA3,
KPNB1, KRT10, KRT81, KSR2, L1CAM, L3HYPDH, LACTB, LAD1, LAMA4, LAMB1, LAPTM4A, LARP1, LARS1, LAS1L, LAYN, LCORL, LDHA, LDHB, LDHD, LDLR, LDLRAD3, LDOC1, LGALS12, LGALS3, LHB,
LIMCH1, LIX1L, LMAN2L, LMNB1, LNP1, LOC102724560, LONRF2, LOX, LOXL2, LPCAT1, LPCAT4, LRBA, LRFN1, LRP8, LRRC23, LRRC7, LRRC8D, LRRN4, M1AP, MACIR, MAGED1, MAGED4, MAGI3, MAGOHB, MAIP1,
MALSU1, MAML2, MAML3, MAMLD1, MAP1LC3C, MAP2K6, MAP3K5, MAP3K7CL, MAP4, MAPKAP1, MARCHF9, MARS1, MAT2A, MATN2, MBLAC1, MBOAT1, MBOAT2, MC2R, MC4R, MED30, MED7, MEIS2, MEOX1, MEST, METAP1,
METTL15, METTL16, METTL26, MEX3A, MIOS, MIS18A, MKKS, MKX, MLKL, MLLT11, MMP12, MMP16, MMP2, MMP3, MORF4L2, MOXD1, MPG, MPL, MPP3, MPP4, MRFAP1, MRPL13, MRPL17, MRPL24, MRPL3,
MRPL30, MRPL34, MRPL35, MRPL36, MRPL4, MRPL44, MRPL47, MRPL57, MRPS17, MRPS34, MRPS35, MRTO4, MSL3B, MSMO1, MSN, MSRB3, MT2A, MTHFD1L, MTMR6, MTPAP, MTREX, MUC1, MYADM, MYH15, MYL12A,
MYO5B, MYO7B, MYOF, MYPN, NAA25, NACA, NALCN, NALF1, NAPEPLD, NARS1, NARS2, NAT16, NAV1, NAV2, NAV3, NBEA, NBPF14, NBPF19, NBPF3, NCBP1, NDC80, NDUFAF4, NEGR1, NEK11, NEK2,
NEK6, NES, NF2, NFATC1, NFIB, NFIX, NFYA, NGLY1, NHLRC1, NID1, NIF3L1, NIP7, NKAPL, NKRF, NLN, NME4, NME7, NNMT, NOB1, NOG, NOP10, NOP16, NOTCH2, NPAS3, NPRL3,
NPY, NR2F1, NR2F2, NR3C2, NREP, NRF1, NRP1, NRXN3, NTM, NTNG2, NUBPL, NUDT16, NUDT3, NUF2, NUMBL, NUP210L, NUP35, NUP37, NUP50, NUP88, NUP98, NUS1, OCLN, ODAD2, OLFML2B,
OOSP1, OR2T8, OSGEPL1, OSTC, OTOGL, OTX1, OXTR, P4HA1, PABPC4, PACC1, PAICS, PALM2AKAP2, PAPSS2, PARD3B, PBX1, PCBP1, PCBP2, PCDH10, PCDH18, PCDH7, PCDHB12, PCDHGA6, PCDHGA9, PCDHGB2, PCF11,
PCIF1, PCOLCE2, PDAP1, PDCD11, PDCD2, PDE1C, PDE4B, PDE7B, PDGFC, PDGFD, PDGFRL, PDIA5, PDIA6, PDSS1, PEG10, PEMT, PER3, PEX11A, PEX12, PEX2, PFDN6, PFN2, PGBD4, PGRMC1, PHB2,
PHF23, PHKB, PIERCE1, PIEZO2, PIF1, PIGB, PIP4K2A, PKN2, PKP2, PLAC1, PLAC8, PLAUR, PLCE1, PLEKHO1, PLIN1, PLK1, PLPBP, PLPP3, PLPPR4, PM20D1, PMF1-BGLAP, PMM2, PNMA1, POLR2B, POLR2I,
POPDC3, POTEF, PPAN-P2RY11, PPARG, PPARGC1B, PPIB, PPIP5K2, PPM1H, PPME1, PPP1CC, PPP1R14B, PPP1R36, PPP1R3B, PPP1R9A, PPP2CA, PPP2R5C, PPP3CA, PPRC1, PPT1, PRAC1, PRAC2, PRC1, PRDM16, PRICKLE1, PRKAR2A,
PRKCA, PRKD1, PRKG1, PRMT3, PROM2, PRR11, PRR16, PRR36, PRSS23, PRUNE2, PRXL2C, PSAT1, PSG4, PSG5, PSMD6, PSMF1, PSMG1, PSRC1, PTCD3, PTCH1, PTGES3, PTGFR, PTPRG, PTPRM, PWP1,
PXMP2, RAB11A, RAB27B, RAB31, RAB6C, RACGAP1, RAD23B, RAI1, RAI14, RALGPS2, RAMP2, RAN, RAP1GDS1, RAPGEF2, RASGRF2, RBM3, RBM45, RBMS3, RBPMS, RCN1, REEP5, RELN, RFLNB, RGMB, RGS4,
RGS7, RHOBTB1, RHOBTB3, RHOJ, RHOT1, RHOXF1, RIOX2, RIPK2, RMND1, RNF145, RNF150, RNF26, RNF7, RNPS1, RPL10A, RPL10L, RPL14, RPL26L1, RPL34, RPL5, RPP38, RPS27A, RPS29, RPS6KA2, RRBP1,
RRS1, RSBN1, RSL24D1, RTKN2, RTN1, RTN4, RTN4IP1, RUMY1, RUMY2, RUMY4, RUVBL1, S1PR1, SAMD12, SAP30, SATB2, SAXO5, SBF2, SCARA3, SCD, SCFD2, SCG2, SCGB1D1, SCGB1D2, SCO1, SCRN1,
SDC2, SDK1, SEC13, SEC23A, SEC24D, SEMA3A, SEMA3C, SEMA3D, SEMA3E, SEMA4D, SEMA5A, SEMA6D, SEPHS1, SEPTIN1, SERP1, SERPINE2, SERPINH1, SET, SETBP1, SFRP1, SFXN4, SGO2, SGTA, SH3KBP1, SH3RF3,
SH3TC2, SH3YL1, SHCBP1, SHISA3, SHISAL1, SIM1, SIX4, SLC11A2, SLC15A4, SLC16A14, SLC16A9, SLC17A4, SLC17A5, SLC25A13, SLC25A23, SLC25A32, SLC25A43, SLC2A3, SLC30A5, SLC35D2, SLC35D4, SLC35F2, SLC35F3, SLC38A1, SLC43A1,
SLC4A4, SLC4A8, SLC5A4, SLC6A9, SLC7A11, SLC7A2, SLC8A1, SLC9A7, SLC9B2, SLC9D1, SLIT2, SLIT3, SLITRK5, SLITRK6, SMAD1, SMAD6, SMAGP, SMARCA4, SMIM10, SMIM26, SMIM30, SMIM8, SMYD3, SNAP23, SND1,
SNRNP40, SNRPB2, SNU13, SNUPN, SNX18, SNX6, SOCS5, SON, SORD, SP140, SP7, SP8, SP9, SPARC, SPAST, SPATA4, SPATC1L, SPDL1, SPIN2B, SPNS1, SPRED1, SPRED3, SPTBN1, SPTLC2, SRFBP1,
SRMS, SRPRA, SRPRB, SRPX2, SRSF1, SRSF2, SRSF3, SRXN1, SS18L2, SSBP1, SSBP2, SSR2, SSR3, SSRP1, SSTR1, ST6GALNAC3, ST6GALNAC5, STAC, STAMBPL1, STC2, STEAP3, STIP1, STK17B, STK32B, STRADB,
STX1B, STXBP5, STXBP6, SUOX, SUPT3H, SUPT4H1, SUSD5, SYNE1, SYT1, SYT14, TAC4, TACC3, TACSTD2, TADA1, TAF6, TAF9, TAMM41, TBC1D32, TBC1D4, TBL1X, TBL1XR1, TBP, TCF7L1, TCF7L2, TCP1,
TCTN2, TENM2, TENM3, TERT, TEX10, TEX55, TFAP2A, TFAP4, TFB2M, TFPI, TGFBI, THBS1, THRAP3, THSD4, THY1, TIAM2, TIGD1, TIMM44, TIMP1, TIMP2, TLCD2, TLCD3A, TLE4, TLL1, TLN2,
TM2D2, TMED3, TMEM106A, TMEM130, TMEM135, TMEM138, TMEM144, TMEM150A, TMEM158, TMEM167B, TMEM171, TMEM216, TMEM223, TMEM239, TMEM244, TMEM248, TMEM35B, TMEM41A, TMEM50A, TMEM71, TMSB4X, TMTC2, TMX2, TNFRSF19, TNFRSF21,
TNIK, TNIP3, TNNC1, TNRC6A, TOMM20, TOMM5, TOMM6, TOP2A, TOX, TOX4, TP53BP1, TPD52, TPM1, TPX2, TRAP1, TRAPPC3, TRAPPC5, TRDMT1, TRERF1, TRHR, TRIB2, TRIM16, TRIM59, TRIM6-TRIM34, TRIM69,
TRMT10C, TRPC4, TSEN15, TSEN2, TSHZ1, TSLIG3A, TSPAN31, TSR1, TSR3, TSSK4, TTC27, TTC28, TTC8, TTK, TUBA1C, TUBB, TUBD1, TULP4, TWIST1, TXN2, TXNDC11, TXNDC5, TXNRD1, TXNRD3, TYRP1,
TYW5, UACA, UAP1, UBE2C, UBE2E2, UBE2E3, UBE2R2, UBE4B, UGCG, UGP2, UPK3B, USP13, USP24, UST, UTP18, UTP20, UTRN, UXT, VANGL1, VAT1L, VCL, VDAC1, VEGFC, VEPH1, VGLL2,
VIM, VKORC1L1, VLDLR, VPS13B, VPS54, WARS1, WARS2, WASF3, WASHC5, WDPCP, WDR12, WDR17, WDR3, WDR35, WNK4, WNT2B, WNT5A, WT1, XBP1, XPO1, XPOT, XRCC6, XXYLT1, XYLT1, YARS1,
YIF1A, YY1, ZBTB12, ZBTB18, ZBTB2, ZBTB39, ZDHHC14, ZDHHC3, ZFHX4, ZFP64, ZFPM2, ZMYM3, ZNF207, ZNF225, ZNF32, ZNF385B, ZNF555, ZNF565, ZNF580, ZNF608, ZNF618, ZNF804A, ZNF827, ZSWIM1, ZW10,
ZYX

Gene list: GSE219274,GSE219276 2 V 1 DOXORUBICIN HUMAN
Study: GSE219274, GSE219276
